# DDRGK1

Organism: Homo sapiens
Source: Harmonizome dataset LINCS L1000 CMAP CRISPR Knockout Consensus Signatures
Set type: gene perturbation
Association: gene-gene associations by differential expression of gene A following perturbation of gene B
Measurement: gene expression by L1000 assay

DDRGK domain containing 1.  (NCBI Entrez Gene Database, 65992)

Increased expression (249):
FABP4, DNAJA3, CXCL12, PROM1, SFRP1, PDGFRL, TXLNA, MAP7, ELK3, HOXC6, MMP9, SLC38A1, AQP1, XPO7, CCN2, WDR7, CCL19, CLU, ALCAM, MT1X, ADIRF, CA2, AREG, GREM1, NFIB,
GAS1, CXCL14, SERPINB5, ASPN, TSPYL5, CD36, TFF1, TAP1, CNOT7, GNG11, CCL21, S100A8, BLNK, CDC20, TMT1A, TFPI, TSPAN4, THBS2, MT1E, ACP5, SRPX, SEMA3C, PAPSS2, PHACTR2, RAPSN,
BRCA1, STAT3, LY6E, GUCY1A1, ANPEP, MX1, KRT23, KRT14, MT1F, ADGRG6, PPL, SPHK1, THBD, LSM5, CEACAM5, NEAT1, MFAP5, WDTC1, SDC1, MN1, TBC1D9, IFI27, SDC2, PIP, G0S2,
SLC43A3, BRD4, APOD, SOX9, NNMT, DCN, AZGP1, MTUS1, LYZ, WWP2, ETS2, ATP6V0B, SIK1, TUBB6, BICC1, ACKR1, ADRA2A, DPYSL2, MFAP3L, SCGB2A2, AXL, TCF4, UROD, ADCY9, PXDN,
NFATC3, DUSP7, GPSM2, ATP2A3, FGFR1, PDE2A, LCP1, CXCR4, MAGEA3, PSCA, MT1H, KRAS, BAX, IDH2, ENTPD4, RRAGD, CPT1A, ITIH5, FBLN2, VWF, TWF2, RGS5, CPE, RAP1GAP2, IRS1,
HBB, ACTN4, IL7R, NDE1, CLCA2, EEF1A2, ENPP1, DPYSL3, TOX3, PHF20, PDE10A, ISG15, PPIF, ELAC2, SLC20A1, CIRBP, FHL1, MT1G, SNCA, CHST15, HSPA1A, STXBP2, DYNLL1, MAF, TNS1,
TIMP3, CLIC2, HNRNPA0, KLF5, LY75, EPHA2, CSK, XPNPEP1, PRPS2, TCN1, LRCH4, RASA4, TRPS1, NT5E, IGF1, JUP, H1-0, TBC1D8, BEX3, ELF5, PDLIM2, SLC25A37, PRKCZ, ZNF91, DSE,
WIPI1, CRISP3, GLTP, KRT18, TRIM14, MT1HL1, CD93, PLXNB2, FN1, SIKE1, TRIM8, TIMP1, DPT, USP22, TSPAN13, LPIN1, HMGA1, IL6R, WBP1L, INSR, SP110, SGK1, ECM1, SGCE, NUDC,
TRIM29, FLII, SFXN3, ECHDC3, CHRDL1, RAB13, SLC26A2, SCAF11, SLCO4A1, MUC5B, MIR22HG, POLR2I, HMGCS1, SLC31A2, VPS4B, BID, TUBA4A, CCNA2, ADH1B, KRT5, GATAD2A, MGLL, IKZF1, PABPC4, PDPK1,
LZTFL1, SKIC2, ZCCHC14, JADE1, ATG2A, PLXNB1, MPZL1, CXCL9, THBS4, GAREM1, SVEP1, HSPH1, BANP, PEG3, GAS6, BST2, TBC1D4, INHBA, NCOA3, TNNI2, NFATC1, IFRD2, KRT8, FADS1

Decreased expression (249):
CHAC1, LGR5, TKTL1, SLC4A4, TNFSF10, MPPED2, STXBP6, VLDLR, RCBTB2, AOC1, SERPINB2, GNLY, HERPUD1, SNAP25, WFDC2, GJA1, S100A10, ALOX5AP, HOXB7, GRIA2, ME2, RALB, BCAT1, PSAT1, ABCG2,
KIF5C, CD69, NDP, MKNK1, ENO2, HPGD, RHOA, S100B, EYA2, CLDND1, LRRN3, DDIT3, UCHL1, TMEM230, CXADR, FZD5, HOXB6, SCD5, CNTN1, COL1A2, CAMK2N1, SLC16A1, REG1A, PLOD2, NEFH,
TMEM126B, RLN1, EIF2S2, LMO3, SOX17, CASP2, HILPDA, SLC2A5, ALOX5, PRAME, CAPRIN1, SRSF7, APOBEC3G, YWHAH, CLEC5A, PSMD10, POSTN, TLK2, ALDH7A1, SSX1, EMX2, LPAR6, FOLR1, MECOM, SALL1,
PMP2, NECTIN3, CA14, ALDH3A2, SSBP2, CA9, COLEC12, AMH, GFAP, ACP3, MEIS2, TSPAN6, CTH, HLA-DQA1, ERAP2, GYPC, MSX1, CLNS1A, PRUNE2, AQP4, ATF4, CALB1, ASNS, TMEM35A, PCP4,
LCP2, ITGAM, CLEC2D, TMEM14A, TOX, GNA13, PAGE4, SNCAIP, REG3A, PRIM2, RGS20, GAP43, GPR65, PRKCA, ACP6, BPHL, MRPL48, TSPAN8, BAMBI, SDHAF3, SELENOF, CCNB1, PLS1, NAV3, PAK1,
CNR1, CDKN2A, CCNB1IP1, CXCL8, GPR37, CD48, ATP5F1C, CTNNA2, TARBP1, HSDL2, SLC1A3, CDH3, DSTN, NCK1, SPON1, MLEC, ADPRM, CHI3L1, BAG2, SCEL, COMMD10, DIRAS2, BEX1, HP, SFTPB,
DPP4, PLCB1, FEM1C, KLHL7, FOXG1, VEGFA, CST7, GZMA, MPZL2, LGALS3, NMB, CPM, SCD, NELL2, PTN, SH3GL3, NEDD9, NREP, ZNF528, CDH18, PLP1, ACTC1, RPS5, CX3CR1, PRPF4,
PTPN22, NTS, MINDY3, PSIP1, SRSF1, TCF21, CD83, FBXO11, CCN3, VSIG4, GPRC5A, LZTS1, RPL10, ABHD17B, HSPA12A, PAICS, STK38L, KDM5D, CS, RAB33A, KLK2, FGF9, FLOT1, CLEC2B, SFTPD,
PSMB7, TTC3, ENPP4, ELOVL5, EMP1, NSA2, NNT, RAD17, CASC3, PGGHG, HPGDS, ZNF395, NFYA, SV2A, NUDT9, CSF1, DBR1, TCEAL2, GPR88, ANKRD49, ITM2A, PTH2R, COL4A5, MTARC2, RELB,
RPA2, MAL, TMEM100, TCTA, LIMA1, KLRK1, CFI, HOXA11, AMACR, TMEM168, ATP5F1B, PLPPR1, PGBD5, TOPORS, MMP10, IGF2BP3, TDP2, TMPRSS4, CEMIP, EIF3H, CETN2, RSL24D1, PHACTR1, ANXA1

Link: https://ncbi.nlm.nih.gov/gene/65992
